Tazarotene_NCI-H2030
Homo sapiens, Harmonizome dataset Tahoe Therapeutics Tahoe 100M Perturbation Atlas

Tazarotene perturbation in NCI-H2030 cell line (Tahoe Therapeutics)

Set type: drug perturbation
Association: gene-drug perturbation associations by differential expression of gene following drug perturbation
Measurement: gene expression by RNA-seq

Increased expression (100):
IGF2 P4HB SAMD4A EGR1 IGFBP3 CMIP PYGL POTEF LOC102724023 HERC4 FLNB GPRC5A HLA-B ERRFI1 NDRG1 ARIH1 CITED2 MCL1 HDAC9 HLA-A EGFR ASH1L USP36 BRD2 SMOC1
HDGF ATF4 NFAT5 PFN1 PPP1R15A HNRNPC BNIP3L MSN CSNK1A1 STC2 TGFB2 AKAP12 LDHA HNRNPA1 MYO1E RABGEF1 TPM3 RAB7A GON4L SRP54 ANGPTL4 EEF2 COPA FAM193A AGAP1
MYADM DOCK5 KCMF1 FMNL2 GBE1 SREBF2 HIVEP2 IGF2BP2 LRCH3 MARK3 GGNBP2 MAX SERPINE2 WAC CCL5 SIPA1L3 PRRC2C ZCCHC7 ZSWIM6 EIF4G1 INHBA KDM2A HNRNPDL USP8 CTBP2
DCAF8 ARHGEF28 TGM2 PPP3CA DCTN1 TPM1 NCOA6 CCNL1 TIMP2 AKAP17A PCBP1 PITPNC1 IER2 JUN PHLDA1 AGO3 PSME4 LRRFIP1 FOS INTS6 UBE4B CTNND1 PICALM VEGFA WASF2

Decreased expression (100):
GAPDH, FTL, PDE4D, HSPA5, PM20D1, TXNRD1, ROBO2, TFPI2, RPL19, TMSB10, GRAMD1B, TM4SF1, MT2A, FTH1, RPL23, HSP90B1, HSP90AA1, PABPC1, ITGB1, HNRNPA2B1, CYP1B1, LANCL1, RAD21, RPS21, NQO1,
AHNAK, ASPH, COXFA4L3, RPLP0, EIF1, FGB, S100A10, WWOX, SLC38A2, IER3, RPLP1, TPT1, HSP90AB1, USP3, ANXA2, TFPI, RPS24, RPS5, NPM1, TNPO1, YWHAZ, TOP2A, CALM2, TMEM123, PTMA,
RPS4Y1, SLC38A1, EFNA5, MARCHF6, RPL8, NAMPT, PLOD2, MYL12B, BICC1, CCT5, MAPK8, FUS, PRKDC, NRG1, HMGB1, AHR, SF3B2, MIS18BP1, DEK, ARL6IP1, GSTP1, APP, CANX, CAPZA2, RPS25,
TUBB, SERF2, CYRIB, ATP5F1E, YWHAB, NCOA7, EIF3H, YME1L1, YBX1, EIF4A1, ITFG1, RPL34, RPS19, CXCL8, BASP1, BIRC2, POU2F1, ECT2, TUBA1B, DDX5, RPS20, LGALS1, RPS8, ANKRD28, CAVIN1
